# CPC017 HEPG2 6H-BRD-K23478508 (digoxin)-10.0

Organism: Homo sapiens
Source: Enrichr library LINCS L1000 Chem Pert
Set type: genes differentially expressed after treatment with a drug or compound
Resource: https://clue.io/

Up-regulated or higher (72):
ACO2 ATP11A COPZ2 CYP1A2 CAPN10 ADAMTS7 AASS LRPAP1 BTN2A2 CALU KIF18B ADRA2A UTP14A HDC CYLD BAP1 AKR1B1 C11orf71 UBQLN2 NUSAP1 ATP2A3 HDAC6 DHRS7 XBP1 AP2S1
PKP3 NR0B2 CYP51A1 ATXN10 FDFT1 C1orf35 PODNL1 CARMIL1 EPOR NR3C1 BMP10 CASP6 CYP2A7 JPT2 TPI1 FAM234B SMYD3 EIF4E2 XPNPEP2 CHD8 DMWD ZNF512B ARIH1 SLC14A2 HTR5A
ANKRD10 VWA7 CA4 PRCP KIF5C NABP1 GYG2 MLLT10 ARHGAP35 RAC2 APBA1 TSKU MBNL1 KIRREL1 HOMER2 CCDC59 CLDN15 CROCC HNRNPA3 IDE GPRASP3 ATP5F1D

Down-regulated or lower (30):
ACAA1 NRG1 ATP5PF EML3 DNPH1 DICER1 IGHM NAXD BAD DOCK6 DAXX GCLC CHIC2 CORO1A ARPC2 NPHS2 HFE KDSR PPIG CYP2E1 EIF5A ZNF586 DCAF6 CRY2 KNOP1
CRYBB1 CRTC3 BATF CCL22 CENPC
